# LJP005 MDAMB231 3H-SB590885-3.33

Organism: Homo sapiens
Source: Enrichr library LINCS L1000 Chem Pert
Set type: genes differentially expressed after treatment with a drug or compound
Resource: https://clue.io/

Up-regulated or higher (26):
- ABCC5 (ATP binding cassette subfamily C member 5)
- ALDH1A1 (aldehyde dehydrogenase 1 family member A1)
- CEBPD (CCAAT enhancer binding protein delta)
- DDIT4 (DNA damage inducible transcript 4)
- DEPTOR (DEP domain containing MTOR interacting protein)
- EMP2 (epithelial membrane protein 2)
- FHL1 (four and a half LIM domains 1)
- GLUL (glutamate-ammonia ligase)
- GOLGA8A (golgin A8 family member A)
- IFI6 (interferon alpha inducible protein 6)
- IFIT1 (interferon induced protein with tetratricopeptide repeats 1)
- IGFBP5 (insulin like growth factor binding protein 5)
- LMO2 (LIM domain only 2)
- MATN2 (matrilin 2)
- MX1 (MX dynamin like GTPase 1)
- PECR (peroxisomal trans-2-enoyl-CoA reductase)
- PF4 (platelet factor 4)
- PPBP (pro-platelet basic protein)
- PRKCQ (protein kinase C theta)
- RBP1 (retinol binding protein 1)
- SLPI (secretory leukocyte peptidase inhibitor)
- STOM (stomatin)
- TM4SF4 (transmembrane 4 L six family member 4)
- TPD52L1 (TPD52 like 1)
- TRIM2 (tripartite motif containing 2)
- TSPAN13 (tetraspanin 13)

Down-regulated or lower (48):
- ADRB2 (adrenoceptor beta 2)
- AHNAK2 (AHNAK nucleoprotein 2)
- ALCAM (activated leukocyte cell adhesion molecule)
- AP2B1 (adaptor related protein complex 2 subunit beta 1)
- APOBEC3B (apolipoprotein B mRNA editing enzyme catalytic subunit 3B)
- AREG (amphiregulin)
- ARHGEF2 (Rho/Rac guanine nucleotide exchange factor 2)
- AZGP1 (alpha-2-glycoprotein 1, zinc-binding)
- BCL2A1 (BCL2 related protein A1)
- BIK (BCL2 interacting killer)
- CCND1 (cyclin D1)
- CD24 (CD24 molecule)
- CD44 (CD44 molecule (IN blood group))
- CX3CR1 (C-X3-C motif chemokine receptor 1)
- DUSP4 (dual specificity phosphatase 4)
- DUSP5 (dual specificity phosphatase 5)
- DUSP6 (dual specificity phosphatase 6)
- EFNB2 (ephrin B2)
- ETV1 (ETS variant transcription factor 1)
- FOSL1 (FOS like 1, AP-1 transcription factor subunit)
- IER3 (immediate early response 3)
- IGL (immunoglobulin lambda locus)
- IKZF1 (IKAROS family zinc finger 1)
- INAVA (innate immunity activator)
- JAG1 (jagged canonical Notch ligand 1)
- KRT14 (keratin 14)
- KRT17 (keratin 17)
- LAMB3 (laminin subunit beta 3)
- MYC (MYC proto-oncogene, bHLH transcription factor)
- MYOF (myoferlin)
- NKX3-1 (NK3 homeobox 1)
- PDE4B (phosphodiesterase 4B)
- PHLDA1 (pleckstrin homology like domain family A member 1)
- PHLDA2 (pleckstrin homology like domain family A member 2)
- PIP (prolactin induced protein)
- PLAU (plasminogen activator, urokinase)
- PLAUR (plasminogen activator, urokinase receptor)
- PODXL (podocalyxin like)
- PTGER4 (prostaglandin E receptor 4)
- RIPK4 (receptor interacting serine/threonine kinase 4)
- S100A2 (S100 calcium binding protein A2)
- SDC4 (syndecan 4)
- SOX9 (SRY-box transcription factor 9)
- SPRY2 (sprouty RTK signaling antagonist 2)
- STX1A (syntaxin 1A)
- TACSTD2 (tumor associated calcium signal transducer 2)
- TLR4 (toll like receptor 4)
- TM4SF1 (transmembrane 4 L six family member 1)
